CPC004 HA1E 24H-bithionate sodium-10.0
Homo sapiens, Enrichr library LINCS L1000 Chem Pert

Set type: genes differentially expressed after treatment with a drug or compound
Resource: https://clue.io/

Up-regulated or higher (106):
PLXNA1, BTF3P11, ACO2, CDHR1, CRB1, SMC1A, CHRDL1, RRP8, ANK2, THAP11, CSHL1, CAMSAP2, ERLIN1, APOE, ADCY2, CALM1, STK17A, GYS1, C5, FPGS, ABCA1, APEH, AMT, NR0B2, OXSR1,
MAPRE3, PCM1, CPA4, CYP2W1, GTSE1, CACNB1, GCLC, AK2, EP300, ITGA10, DCAF10, DYNLT3, PDGFRL, CTF1, NR0B1, GNB1, CD81, SNCA, ARHGAP33, MNAT1, UBE2C, NHLRC2, CGGBP1, CA4, SLC27A3,
RBM15B, ATXN7L1, H4C1, SYNGR3, SDHAF3, ALOX5AP, STXBP2, KIF1B, CCL25, ARHGAP35, MACF1, C11ORF48, BAZ2A, CASKIN2, DTX3, DGCR6L, PLS1, ASRGL1, DPT, TAF6, ITGA2B, HDAC6, CASP6, PID1, EN1,
CEP83, CBLL1, MBNL1, POLE2, GDI2, ALX3, BUB1, NPAS2, ARFIP2, JAK3, CCDC144A, ATG3, CLN3, DLEC1, ANXA11, AOX1, PRKAG2, GNAT3, TGM2, CREBL2, C2CD5, BMP7, CDH3, DSG1, DSE,
RPL18, ANKRD12, CXCL11, COPS7A, RFC5, AMZ2

Down-regulated or lower (93):
- TENT4A (terminal nucleotidyltransferase 4A)
- H2BC4 (H2B clustered histone 4)
- RNMT (RNA guanine-7 methyltransferase)
- ACAA2 (acetyl-CoA acyltransferase 2)
- TMED10 (transmembrane p24 trafficking protein 10)
- HIC2 (HIC ZBTB transcriptional repressor 2)
- COPZ2 (coat protein complex I subunit zeta 2)
- BCLAF1 (BCL2 associated transcription factor 1)
- GADD45B (growth arrest and DNA damage inducible beta)
- ACTB (actin beta)
- CALU (calumenin)
- OXCT1 (3-oxoacid CoA-transferase 1)
- CACNG4 (calcium voltage-gated channel auxiliary subunit gamma 4)
- PIK3R3 (phosphoinositide-3-kinase regulatory subunit 3)
- RAD50 (RAD50 double strand break repair protein)
- COPZ1 (coat protein complex I subunit zeta 1)
- B4GALT7 (beta-1,4-galactosyltransferase 7)
- AASS (aminoadipate-semialdehyde synthase)
- ATP6V0A1 (ATPase H+ transporting V0 subunit a1)
- GHR (growth hormone receptor)
- CRHR1 (corticotropin releasing hormone receptor 1)
- SPAG7 (sperm associated antigen 7)
- COX7C (cytochrome c oxidase subunit 7C)
- EPS8L2 (EPS8 signaling adaptor L2)
- CCND2 (cyclin D2)
- ARMC8 (armadillo repeat containing 8)
- SZRD1 (SUZ RNA binding domain containing 1)
- EEF1D (eukaryotic translation elongation factor 1 delta)
- ESRRA (estrogen related receptor alpha)
- XBP1 (X-box binding protein 1)
- DAXX (death domain associated protein)
- HOMER2 (homer scaffold protein 2)
- CCSER2 (coiled-coil serine rich protein 2)
- CACNG5 (calcium voltage-gated channel auxiliary subunit gamma 5)
- CDKL3 (cyclin dependent kinase like 3)
- P4HA2 (prolyl 4-hydroxylase subunit alpha 2)
- ERAL1 (Era like 12S mitochondrial rRNA chaperone 1)
- CDKN2D (cyclin dependent kinase inhibitor 2D)
- POU3F2 (POU class 3 homeobox 2)
- FLJ42627 (uncharacterized LOC645644)
- RAC2 (Rac family small GTPase 2)
- ADSL (adenylosuccinate lyase)
- C1orf21 (chromosome 1 open reading frame 21)
- PDPK1 (3-phosphoinositide dependent protein kinase 1)
- BAZ2A (bromodomain adjacent to zinc finger domain 2A)
- CHMP1B (charged multivesicular body protein 1B)
- TGFB1 (transforming growth factor beta 1)
- CAPN6 (calpain 6)
- GNAI3 (G protein subunit alpha i3)
- BIRC2 (baculoviral IAP repeat containing 2)
- SLC5A6 (solute carrier family 5 member 6)
- APC2 (APC regulator of Wnt signaling pathway 2)
- DR1 (down-regulator of transcription 1)
- COL19A1 (collagen type XIX alpha 1 chain)
- AKT1 (AKT serine/threonine kinase 1)
- ASIC2 (acid sensing ion channel subunit 2)
- ODR4 (odr-4 GPCR localization factor homolog)
- SKIC2 (SKI2 subunit of superkiller complex)
- ID4 (inhibitor of DNA binding 4)
- AVP (arginine vasopressin)
- ANGPT2 (angiopoietin 2)
- CPA2 (carboxypeptidase A2)
- CCDC59 (coiled-coil domain containing 59)
- C11orf71 (chromosome 11 open reading frame 71)
- DKC1 (dyskerin pseudouridine synthase 1)
- GRN (granulin precursor)
- ATP2C1 (ATPase secretory pathway Ca2+ transporting 1)
- NR3C1 (nuclear receptor subfamily 3 group C member 1)
- NQO1 (NAD(P)H quinone dehydrogenase 1)
- ANKRA2 (ankyrin repeat family A member 2)
- SLC1A1 (solute carrier family 1 member 1)
- TAF1A (TATA-box binding protein associated factor, RNA polymerase I subunit A)
- ARFGAP1 (ARF GTPase activating protein 1)
- DNAJC22 (DnaJ heat shock protein family (Hsp40) member C22)
- DCAF11 (DDB1 and CUL4 associated factor 11)
- NOX4 (NADPH oxidase 4)
- RECK (reversion inducing cysteine rich protein with kazal motifs)
- STAMBP (STAM binding protein)
- COCH (cochlin)
- NKAPD1 (NKAP domain containing 1)
- CHRNA3 (cholinergic receptor nicotinic alpha 3 subunit)
- DNAH6 (dynein axonemal heavy chain 6)
- POP4 (POP4 ribonuclease P/MRP subunit)
- PIGF (phosphatidylinositol glycan anchor biosynthesis class F)
- ATXN2L (ataxin 2 like)
- NOLC1 (nucleolar and coiled-body phosphoprotein 1)
- MIR9-1HG (MIR9-1 host gene)
- TP53BP1 (tumor protein p53 binding protein 1)
- CSN1S1 (casein alpha s1)
- BABAM2 (BRISC and BRCA1 A complex member 2)
- ACOX1 (acyl-CoA oxidase 1)
- INKA2 (inka box actin regulator 2)
- OGFRL1 (opioid growth factor receptor like 1)
